LJP008 A549 24H-dasatinib-3.33
Homo sapiens, Enrichr library LINCS L1000 Chem Pert

Set type: genes differentially expressed after treatment with a drug or compound
Resource: https://clue.io/

Up-regulated or higher (31):
TSKU, SCGB2A2, TPD52L1, LPAR6, PTGS2, SELENBP1, TOX3, IDH1, EPHX1, LGR4, RNASE4, P4HTM, ABCC3, CREG1, PSD3, AKR1C2, ZMYND8, GPX2, FAM13A, ANK3, FTO, TNFSF10, SPDEF, AKR1C1, RBM47,
DHCR24, BAMBI, TOB1, SCPEP1, LGALS3BP, HPGD

Down-regulated or lower (20):
GLI2, HOPX, PPIF, EIF5A, COL5A1, UBE2S, EPHB2, SERPINE1, CCL2, PHLDA1, NIBAN1, NMU, MAGEA6, MAGEA3, PLAC8, ANXA3, FOSL1, ODC1, TPM1, ENC1
